Gene list: LJP006 HME1 3H-PD-0325901-3.33
Species: Homo sapiens
Database: Enrichr library LINCS L1000 Chem Pert
Set type: genes differentially expressed after treatment with a drug or compound
Resource: https://clue.io/

Up-regulated or higher (61):
- ABCB6 (ATP binding cassette subfamily B member 6 (LAN blood group))
- ABHD4 (abhydrolase domain containing 4, N-acyl phospholipase B)
- ACSL1 (acyl-CoA synthetase long chain family member 1)
- ADA2 (adenosine deaminase 2)
- AHNAK (AHNAK nucleoprotein)
- ARL4A (ARF like GTPase 4A)
- ATF3 (activating transcription factor 3)
- BSCL2 (BSCL2 lipid droplet biogenesis associated, seipin)
- C1orf115 (chromosome 1 open reading frame 115)
- CELF2 (CUGBP Elav-like family member 2)
- CLU (clusterin)
- COL1A1 (collagen type I alpha 1 chain)
- COL1A2 (collagen type I alpha 2 chain)
- CRYAB (crystallin alpha B)
- CSRP2 (cysteine and glycine rich protein 2)
- CYP1B1 (cytochrome P450 family 1 subfamily B member 1)
- DNAJB2 (DnaJ heat shock protein family (Hsp40) member B2)
- EMX2 (empty spiracles homeobox 2)
- EXPH5 (exophilin 5)
- FMO2 (flavin containing dimethylaniline monoxygenase 2)
- FZD7 (frizzled class receptor 7)
- GABARAPL1 (GABA type A receptor associated protein like 1)
- GADD45B (growth arrest and DNA damage inducible beta)
- GATA3 (GATA binding protein 3)
- GMPR (guanosine monophosphate reductase)
- GPNMB (glycoprotein nmb)
- HSPB8 (heat shock protein family B (small) member 8)
- ID2 (inhibitor of DNA binding 2)
- IRS2 (insulin receptor substrate 2)
- ITM2A (integral membrane protein 2A)
- KRT19 (keratin 19)
- MATN2 (matrilin 2)
- MEIS2 (Meis homeobox 2)
- MFAP5 (microfibril associated protein 5)
- MGP (matrix Gla protein)
- MID1 (midline 1)
- NEBL (nebulette)
- NFIL3 (nuclear factor, interleukin 3 regulated)
- NFKBIA (NFKB inhibitor alpha)
- NUPR1 (nuclear protein 1, transcriptional regulator)
- PALLD (palladin, cytoskeletal associated protein)
- PAPSS2 (3'-phosphoadenosine 5'-phosphosulfate synthase 2)
- PIR (pirin)
- PLPP3 (phospholipid phosphatase 3)
- PRSS21 (serine protease 21)
- PTGIS (prostaglandin I2 synthase)
- RGCC (regulator of cell cycle)
- RUNX1T1 (RUNX1 partner transcriptional co-repressor 1)
- SDC2 (syndecan 2)
- SNAP25 (synaptosome associated protein 25)
- SORD (sorbitol dehydrogenase)
- SYNM (synemin)
- SYT1 (synaptotagmin 1)
- TAGLN (transgelin)
- TFAP2B (transcription factor AP-2 beta)
- TLE1 (TLE family member 1, transcriptional corepressor)
- TMPRSS3 (transmembrane serine protease 3)
- TMT1A (thiol methyltransferase 1A)
- TRIM29 (tripartite motif containing 29)
- TSC22D3 (TSC22 domain family member 3)
- VAV3 (vav guanine nucleotide exchange factor 3)

Down-regulated or lower (96):
ABCC3, ABL1, ADORA2B, ALOX5, AREG, ARHGEF2, ARL4C, AXIN1, B4GALT5, CBLB, CCL20, CCND1, CD55, CEACAM6, CHIC2, CHST15, CKLF, COL6A1, CPD, CXCL1, CXCL8, DCBLD2, DUSP4, DUSP5, DUSP6,
EGR3, ELK3, EREG, ETV5, F2RL1, FGFBP1, FOSL1, GRB7, HBEGF, HMGA2, ICAM1, IER3, IL13RA2, IL1A, IL1B, IL1RAP, ISG20, ITGA6, ITGB6, JAG1, KRT81, LAMA3, LAMC2, LAPTM4B, LIF,
LOXL2, LYZ, MAFF, MAP4K4, MCL1, MMP1, MMP9, MYC, NRIP1, NT5E, PDGFRA, PFKFB3, PHLDA1, PHLDA2, PI3, PKM, PLAT, PLAU, PLAUR, PNP, PPA1, PRSS3, PTGS2, PTPN12, PTPRE,
PTX3, RRS1, SDC4, SEL1L3, SELENOP, SERPINB1, SERPINE2, SLC20A1, SMAD3, SPRED2, SPRY2, SPRY4, SQOR, SRGN, ST3GAL5, STK17A, TFPI2, TGFBR2, TM4SF1, TNFRSF12A, VEGFA
